Organism: Homo sapiens
Source: Harmonizome dataset RummaGEO Gene Perturbation Signatures
Set type: gene perturbation
Association: gene-gene perturbation associations by differential expression of genes across RNA-seq samples from NCBI GEO
Measurement: gene expression by RNA-seq

Increased expression (62):
ATP6V1C2, OPTN, WASHC2C, SPMIP11, SRI, SH3KBP1, SEPTIN11, SLC16A1, RIMS2, NT5E, MARCHF8, L1CAM, SOBP, RORA, GLRX5, EEIG2, HS6ST2, CTSC, ANKRD24, CLYBL, FAM133A, TFPI, RHOU, CORO2A, DIO2,
CAMK1D, SLC4A8, CORO1C, MAPK4, TOX4, PON2, UBL3, ANO6, C12orf75, DENND2C, TULP2, BASP1, PLEKHA2, GSTM3, VIL1, NTN4, EXT2, SLCO2B1, PCSK6, HNF4G, RPL22L1, C2orf72, LGR4, MEGF9, FAM107B,
CPNE4, WIPF1, ABCG2, HLA-C, SLCO2A1, STON2, NKAIN1, BAMBI, FAT1, GOLGA6L22, GALNT17, ZNF486

Decreased expression (61):
ADAMTS15, AHSP, ALCAM, ARHGEF37, ATP6V0B, ATP6V0D2, B3GALT5, BST2, C6orf141, C9orf152, CA2, CNOT8, COL12A1, CREB3L4, DHFR, ELAPOR1, EMP2, EPB41L4A, EPS8L1, FAXDC2, FIGN, GLRA3, GNA14, HSH2D, IGFBP5,
LMBR1, LY6E, MCHR2, MUC5AC, MUC5B, MYO10, NAB2, PCDHB3, PCDHB5, PDE1A, PLPPR2, POMGNT1, PROB1, PTPRN2, RBBP4, RNASE1, SACK1H, SCUBE2, SDC2, SEPTIN5, SLC2A1, SLC44A5, SLC5A12, SLPI, SMIM22,
SORCS2, SPDEF, SPTSSB, SRSF4, SYTL1, TFF3, THRAP3, TNFRSF19, TPBG, TRAM1L1, TUT4

Gene list: GSE74383_2_v_0_ror2_human
mcf7 wnt5a cell line er positive breast cancer mcf 7 control empty vector (pcdna) stimulation recombinant cells vs mcf7 ror2 cell line er positive breast cancer mcf 7 overexpression construct cells (RummaGEO, )
Study: GSE74383
Link: https://rummageo.com/term-search?q=GSE74383
